Organism: Homo sapiens
Source: Enrichr library LINCS L1000 Chem Pert
Set type: genes differentially expressed after treatment with a drug or compound
Resource: https://clue.io/

Up-regulated or higher (247):
ABCA5, ABCA6, ABCC3, ABR, ACADL, ACOX3, ADAMTS3, ADAR, ADARB1, ADCYAP1, ADSL, AGPAT1, AHCYL2, AKAP17A, AKR1C2, AKR1C3, ALAS1, ALDH1B1, ALDH7A1, ALG12, AMDHD2, AMZ2, ANGPTL2, ANK1, ANK2,
ANKRA2, AP1S1, AP1S2, AP2B1, APAF1, APBB2, APIP, APLNR, APLP1, APOE, AQP4, ARHGAP28, ARID1A, ARL4C, ASAP3, ASIP, ASS1, ATP6V0A1, ATP6V0A2, ATP6V1D, ATXN10, AURKA, AVP, BAX, BEST2,
BICC1, BIRC2, BMAL1, BNIP3, BTF3, C10orf95, C2CD2L, C6orf120, CA12, CACNA1D, CACNA1F, CALCRL, CAPN1, CCDC144A, CCKBR, CCL19, CCL8, CCNA1, CCNA2, CCND2, CD163, CD300A, CD3E, CD8B, CDK13,
CELSR3, CEP68, CEP72, CFH, CGREF1, CH25H, CHIT1, CHMP4A, CHRDL1, CHRNA2, CLASP2, CLU, CMPK1, CNPPD1, COL18A1, COL1A1, COPS7B, COPS8, COPZ2, CPNE3, CPNE6, CREBL2, CREG1, CRH, CRISP1,
CSNK1G2, CTBP1, CTNNA1, CTSS, CXCL11, CYBB, CYP2A6, CYP2E1, DAPK1, DBH, DCLK1, DCTD, DDX52, DENR, DHRS12, DICER1, DKK3, DLGAP1, DMTN, DNAH3, DNASE1L3, DPM2, DR1, DSG2, DST,
DUSP1, DUSP22, EIF2D, ELP4, EN2, ENSA, EPOR, ERBB3, ESRRA, ETV2, EXOC7, F10, FBXO24, FCGR2C, FKBP3, FOSL2, FOXN3, FOXO4, FRS2, FSHB, FXYD5, FZD9, GADD45A, GALR2, GHR,
GINS3, GNAI2, GNAI3, GRB10, GRK6, GRM1, GRTP1, GSTM1, GTF2H3, GZMK, H2AX, HBS1L, HEG1, HERC6, HIC2, HIGD1B, HMGXB4, HOMER3, HSPH1, HTR5A, IGHM, IMP4, ISOC1, ITIH3, KAT2B,
KAT8, KCNQ2, KDM4B, KIF18A, KIF18B, KIR3DL1, KRT10, LAMA3, LHCGR, LHFPL6, LIN7A, MAP2K2, MCOLN1, MEIS3P1, MELK, MIA2, MTMR7, MXI1, NABP2, NAXD, NBR1, NCR3, NFIB, NOP14-AS1, NOTCH1,
NPTN, NTRK2, NUDCD3, OGFRL1, ORC1, PACSIN3, PAGR1, PID1, PLPBP, PLS1, PLXND1, POGLUT2, PPIG, PPP1R3D, PPP3CB, PPP6R1, PRKCQ, PROM1, PROS1, PRPF18, PTMA, PTPRC, RAB3GAP2, RASA1, RBM6,
RIPOR1, SLC17A7, SPIDR, TAF7L, TAF9B, TBC1D9B, TCF20, TCP11L1, TEDC2, TRIM2, VCAM1, VWA7, WWC2, XK, ZC3H7B, ZNF329, ZNF586, ZNF821, ZNF83, ZNF862, ZNF91, ZXDB

Down-regulated or lower (211):
CAMSAP1, MYOZ1, INF2, LINC01565, CPM, CSPG5, ADD3, HFE, ARHGEF17, LPGAT1, PUM2, FERMT2, FBLN2, AGK, PRDX6, CBX3, ZSCAN12, ASB9, LOC100170939, HLA-DMA, VAV3, ACO2, EPHA3, DUSP4, NUP214,
DKK3, GAL, EMILIN2, CMKLR1, HLA-DRB4, CD4, CCDC88A, ALX3, EPO, ASAH1, BAZ2A, USP14, NUP93, CACNA1I, CALM1, DAXX, H2AC8, P3H2, COL4A3, EDA, RPL28, PCM1, IL16, DSP, VPS72,
FAM13A, ZNF232, ARAP2, JPT2, RAB3GAP1, MYO10, INTS15, RAC2, ASGR1, LRRC15, CASP3, ZNHIT3, ACTR2, TRIO, TCERG1, TSPAN3, ASMT, HRC, CCHCR1, CALML3, EXOSC4, TSR3, CDV3, KCNK5, DMP1,
ALDOC, JMJD6, DBP, B3GALT1, AHSP, CAPZB, OXA1L, PTGES, CCNT2, FBXO11, ATP6V0E1, ARID4B, ATP2C1, ATRX, DNAI2, IFNA2, CLIC3, FBN1, ERAP1, DMAC2L, DCLK2, DHX34, PTPRK, BMP4, KCND3,
KBTBD2, CASP10, DIPK2B, EIF4A1, NUSAP1, GBX1, CASK, GINS1, LIPA, AASDHPPT, NOC2L, BRD3, AP1M2, HMG20B, CASP1, CHD3, ZNHIT6, PREPL, NIPSNAP1, CCDC93, MNAT1, HINT1, ARHGAP25, FN1, TMCO1,
DPH5, DOCK6, ARHGAP32, FAM171A1, RPN1, H3C8, FKBP1A, SMNDC1, DNAH17, DNAJC4, DKK4, FKBP4, AAK1, DIMT1, NOSIP, GNPDA1, CEP57, CISD1, NPRL3, ZNHIT2, TUBB6, DDT, DDX3X, CDK5RAP3, BHLHE40,
ADSL, FDFT1, KHDC4, GLRX3, TMPRSS3, CLASRP, HROB, ELF5, STAT5B, GNG11, GNPAT, EYA2, ATP5MG, CDKN1C, COLQ, ABLIM1, KRT19P2, APOBEC1, GABRR2, RPAP1, ACSBG1, ZNF783, CNN3, FAM32A, CDC42EP2,
CRHR2, HEMK1, DTX3, HRH3, LSM14A, ACTR5, RFX5, CROCC, PDE4DIP, ATP2A3, MOG, DNAJC6, S100A13, GRM4, TRAPPC6A, CD3G, PRR15L, P2RY13, FOXM1, ADCY2, DYRK1B, DNTTIP2, METTL4, FHL2, GPR161,
BAHCC1, HAUS5, FGFR2, NRAS, CTRL, ATP9A, MYO1F, ZNF79, LRP10, AFF1, METRN

Set: CPC006 MCF7 6H-vorinostat-10.0
